# CPC003 HCC515 6H-trichostatin a-10.0

Organism: Homo sapiens
Source: Enrichr library LINCS L1000 Chem Pert
Set type: genes differentially expressed after treatment with a drug or compound
Resource: https://clue.io/

Up-regulated or higher (46):
AASS, ABCA2, ABCA3, AHCYL2, ANKRA2, APAF1, ATF4, ATG13, BBIP1, C11orf71, CCKBR, CCNA1, CCNA2, CHRDL1, CIB2, COPA, COPS7B, COPS8, CRTAP, CYP2A7, DPT, EDA, EXOG, FBXO24, FYN,
GADD45A, GLO1, GNB5, GTF2E2, GULP1, HERC6, HES1, HSPH1, HTR5A, IGHM, MAP3K4, MELK, NOP14-AS1, PAGR1, PRCP, RELB, RETREG2, REX1BD, TEDC2, TWF2, ZNF586

Down-regulated or lower (73):
TRAM2 B3GALT1 C2CD2 CCL18 AKR1C1 HILPDA CLN5 AK2 BAHCC1 ASGR1 CRB1 PHKB PGRMC1 ZNF232 IL1R1 PSMC6 TUBB6 NUSAP1 MTA2 PUM2 ARHGAP35 EIF4A1 AGK NRSN2 NRTN
THRA FBXO11 GPAA1 INVS CACNB1 ATP6V1C1 RAD9A CASP3 KIF14 ATXN7L1 ALOX5AP ECEL1 ERAP1 ATP6V0C SH3BP5 IFNGR1 DMP1 CCDC81 CDHR1 CASP10 SGF29 TRIO DCAF11 ARHGAP25 HHEX
PPP1R13B CISD1 CDK10 SYDE1 ABHD2 RNF34 KIF5B CHD8 PRDX6 DPYD SIGLEC7 XBP1 FAM149B1 AP3S2 CD207 ZNF148 ACTN2 CASKIN2 APEH COX7B IDUA COX7A2 KAZALD1
